Lncap Treated Ibet GSE103907 1
Homo sapiens, Enrichr library RNAseq Automatic GEO Signatures Human

Study: GSE103907
Set type: genes differentially expressed between conditions of a GEO RNA-seq study

Up-regulated or higher (250):
ZSWIM6, SPTAN1, PELI1, NAT1, AF011889.5, SPTY2D1, KCTD21, CRK, NEU1, FBXO42, SMURF1, KHDRBS3, UBE3B, SLC25A44, GSKIP, PIK3R3, NPTX2, GLCCI1, PDPR, LMO2, TRAF6, NAV2, RP11-111F5.2, PDE4DIP, MCL1,
SLC67A2, ITPR1, WDR26, FRMD6, TXNIP, XPR1, TNFRSF10D, DPF3, TANC2, KLHL24, TMEM242, TRIM21, THRAP3, UBAP1, CBL, IP6K2, KLHL28, MAP3K1, CPEB4, NRBP1, RANBP10, CSRNP2, ELF1, ILRUN, TNFAIP1,
ZFYVE1, MXD1, STK17A, MGAT4A, ADIPOR2, TRIM24, SLC2A13, NANOS1, MTMR3, RPS9P1, PIP5K1B, RNF146, KIF2C, H2BC18, CYRIA, H4C15, TERF2IP, BMP2K, TUFT1, EFNA4, C9orf85, FBXO33, PABPC5, DUSP10, GPATCH2L,
ZKSCAN1, LCOR, TPST2, CDKN2B, TRIM36, AGO3, DPYSL3, GTF2B, USP53, NXN, SRSF4, CITED2, ZNF701, H2BC11, MAP3K9, ADARB1, SIRAL1, PLEKHM3, DNAJC6, IDI1, DAAM1, EFR3B, PPM1L, SERPINI1, RP11-61L23.2,
FBXL7, TOR1AIP2, H2BC7, DUSP18, ZCCHC24, WHAMM, H3-3B, MARCHF3, ANKRD50, ZNF784, CALM1, H4C14, MTRES1, TIPARP, RABIF, TENT5A, BMAL1, ADPRM, STX5, H2BC4, CDCA2, H1-0, RETSAT, OPN3, H2AC11,
ACER2, KAT6A, RNF19B, B3GNT2, TSPAN5, TBC1D10A, SRGAP2, RSRC2, H3C10, STPG4, DNAJB5, SQSTM1, BMP4, SP4, DISP1, SH3GL2, CYB5R1, IL1RAP, SESN3, UBC, SLFN5, P4HA2, SORBS1, SDF2, KDM3A,
ZKSCAN5, PGM2L1, INSIG1, CPNE1, ZNF28, SNN, FGD6, ZNF699, PDPK1, WBP1L, TENT5C, CTR9, H2AC6, TINF2, TAF7, SRXN1, KLHDC2, POLR2A, SPRING1, RALGAPA2, NEDD9, BRD2, RABGAP1, CRY2, TP53INP2,
CTTNBP2NL, GLCE, TANK, CEMIP2, SUOX, STRIP2, WDR47, CCR4, KDM5A, ITGB1P1, HELZ2, HEXIM1, FRMD5, DNAH3, MEGF9, TPST1, TLE4, SLC60A2, RIC8B, DHRS2, ACVR1C, ALDOC, MAPRE2, TLN2, TRAFD1,
CYTH2, GAREM1, MAP3K3, PAG1, MAPKBP1, LUZP1, TNRC6B, GRAMD2B, RELL1, TESK2, MED19, CHST2, CIRBP, IRF6, CDKL5, IFIT2, VANGL1, SAV1, SNX29, ZMAT4, YPEL1, SNRK, ARL4C, RC3H1, EPB41L5,
GFPT2, RETREG3, ELP4, ARL6IP6, RAPGEF2, ZNF625-ZNF20, H2BC21, PPARD, FAM120B, PLEKHO2, FNIP1, ZYG11B, ZBTB3, ACVR1, PGBD2, RIC1, CDKN2D, CADM1, TBC1D8, SRGAP2C, ATP10D, SNIP1, SPRY3, PPM1E, FYN

Down-regulated or lower (249):
MAK16, TSC22D3, KLHL21, THBS1, ELK3, UBL4A, ANKRD22, TFAP4, GIMAP6, WDR43, RIMS1, PPARGC1B, PCNX2, HK2, TTC6, ADRA2A, ADAT2, SLC4A4, CSGALNACT1, TRGV9, PRMT5, IFRD1, TRMT13, PRR16, RP11-96C23.11,
ALDH1A3, DFFB, L3MBTL3, METTL21A, NETO1, TRIM49D1, KBTBD11, RPF2, WDR3, C2CD2, CHCHD4, MEX3A, GDPD1, PABPN1, NAV3, PMEPA1, TARDBP, CHRNA2, TWNK, SINHCAF, ALPK3, RAB36, AJUBA, ZNF532, FRMD3,
DKC1, AMOTL1, DUXAP9, RP11-382M14.1, RHOBTB3, MTR, GREB1, AMPD2, RAD51D, STYXL2, TTC27, FAXC, ZHX2, PALS2, ALPK2, TMEM229B, NOP2, KCTD15, LONRF2, RAB29, METTL3, SLC7A5, SEH1L, LPIN3, FUBP1,
SPART, NOP14, CFAP69, ARHGEF26, TRIM49D2, CDH12, CCND1, PLEKHA2, IL36G, OR51E2, COA7, STAMBPL1, MYC, PALMD, METTL8, PGBD4P8, ST6GAL1, DDX5, TIMCC, COL4A2, BIVM, SLC7A6, STX2, UTP18, TGIF2,
DDX17, GPR27, RFX6, PPP1R9A, GASK1B, PIGW, GCNT1, PAXBP1, HNRNPDL, AKAP1, TRIB3, CCDC9B, CCDC86, DNAH8, ASPNAT, TSR1, TBX15, SLITRK3, PAK1IP1, TMEM62, SNAPC5, ABCF2, SLC43A1, PTPRR, UBE2G2,
DIXDC1, RBM24, ETV1, ABCE1, BMPR1B, ZIC5, DSC1, TTC39A, TNFRSF19, IQANK1, RNF125, SLC12A8, CABLES1, TMEFF2, TJP2, FERMT1, MOGS, POLR1B, NOP16, MALL, DDX21, GPR158, ZNF239, DHX34, NFE2L3,
BRIX1, EN2, GLYATL1P4, ADAMTS1, SH2D4A, HNRNPD, ZNF326, ADORA2B, SLC35G1, OGT, CRIPAK, HGSNAT, TRIP13, SLC38A4, PMM2, TLCD3A, LRRN1, NBPF1, DHODH, GPR161, LRRC8D, SRSF7, USP9Y, OACYLP, MTAP,
ESRP2, TNS3, MBLAC2, SMKR1, PARP8, IL1RN, EPB41L4B, CDCA7, SORBS2, PIK3AP1, TRIM47, RRS1, UCK2, ISX, MISO1, YTHDC2, CHST3, FAM86B1, TNNI1, DEFB132, LAMA1, ZBTB45P1, SPDEF, MMACHC, PPRC1,
MAT2A, POLR3E, RBMXL1, NCR3LG1, NTNG1, MTFP1, SOX12, DSC2, SRSF3, ALDH1B1, RAP1GAP2, CCDC141, ARID5A, EEF1AKMT3, STK36, DUSP9, NEMP1, PDCD11, EML5, GRIN3A, TAF4B, CAMKK1, CRYBG1, BTN3A1, KLHL1,
GLYATL1, RIPOR2, BAG2, PUS7, CTC-458A3.1, IVNS1ABP, ARHGEF10, SLC7A2, BEND3, CREB3L4, BCL11B, TLCD1, TBC1D30, DGKH, ZNF587B, HLF, DPH1, ARHGEF37, RP1-152L7.5, ZBTB2, SLC35F2, NIFK, IL36RN, OR51E1
